Organism: Homo sapiens
Source: Enrichr library RummaGEO DrugPerturbations 2025
Set type: genes differentially expressed after treatment with a drug or compound
Resource: https://rummageo.com/

Up-regulated or higher (975):
A1CF, A2M, ABAT, ABCA1, ABCA3, ABCB1, ABCB10, ABCB6, ABHD4, ABL2, ACAD11, ACBD5, ACD, ACO2, ACOT7, ACSF2, ACSS2, ACTL8, ACVR1B, ADAM23, ADAMTSL5, ADCY1, ADGRF4, ADGRV1, AFMID,
AGXT, AIF1, AIF1L, AIG1, AK4, AKAP1, AKAP7, AKAP8L, AKR1B10, AKR1E2, ALDH5A1, ALDH6A1, ALDH7A1, ALDOC, ALKBH5, ALS2, AMACR, AMFR, AMOT, AMOTL1, AMOTL2, ANK2, ANKRD9, ANKZF1, ANO6,
ANXA8L1, AP1M1, APBB1, APLP2, APOBEC3B, APOBEC3C, APOC3, APOH, APOM, AQP10, ARFGAP3, ARHGAP17, ARHGAP9, ARHGEF18, ARID3A, ARID3B, ARID5B, ARL4C, ARL8B, ARLN, ARRB1, ARSL, ASAH1, ASGR1, ASGR2,
ASTE1, ASXL1, ATP1A4, ATP1B3, ATP6V0A1, ATP6V0D1, ATP6V0E1, ATP6V1B2, ATP8A1, ATP8B2, ATPAF2, ATRN, AURKAIP1, AUTS2, AVPI1, B3GNT7, B4GALNT4, B4GALT5, BAIAP2L2, BAMBI, BCL2L11, BCL6, BEX3, BHLHE40, BICC1,
BLCAP, BMF, BMP2, BMP7, BMP8B, BNIP3L, BNIP5, BPNT2, BRF2, BRSK2, BTN3A1, BTNL8, C11orf24, C1orf115, C2orf72, C3, C4BPB, CABLES2, CALD1, CALM1, CALR, CAMK2G, CAMKK2, CAMKV, CASK,
CASTOR2, CAVIN1, CBX2, CCAR2, CCDC183, CCDC51, CCDC69, CCND1, CCNJL, CCNY, CCNYL1, CCR1, CD300LF, CD68, CD99, CDC23, CDC42EP4, CDH15, CDH17, CDHR2, CDIP1, CDK14, CDK5RAP3, CDKL5, CDR2L,
CDT1, CDX2, CEACAM5, CEACAM6, CEP250, CERK, CERT1, CES1, CFB, CGN, CHAF1A, CHDH, CHKA, CHORDC1, CHST3, CIDEB, CIDEC, CIRBP, CISD1, CITED2, CKB, CLCN5, CLDN19, CLIC5, CLIP2,
CLMP, CLN8, CLSTN3, CLU, CMIP, CMTM4, CNKSR3, CNN3, CNNM3, CNNM4, CNTNAP2, COBL, COL12A1, COL5A2, COLGALT1, CORIN, CP, CPM, CPNE1, CPPED1, CPQ, CPVL, CRABP1, CREB3L2, CREB3L3,
CREBRF, CREG2, CRIM1, CRY2, CSF2RA, CSRP2, CST3, CTNNBL1, CTSA, CTSB, CTSL, CTSV, CXADR, CXCL16, CYB5B, CYP27A1, CYP51A1, CYTH3, DAB2, DAG1, DCDC2, DDB2, DENND1A, DENND5B, DEPDC7,
DERA, DGAT2, DHCR24, DHCR7, DHRS11, DHX38, DIP2C, DLC1, DLX4, DMD, DMKN, DMTN, DNAH14, DNAJC15, DNMT3A, DNMT3B, DOCK5, DPP4, DPYSL3, DRAM1, DSPP, DTX4, DUSP3, DUSP9, E2F1,
EBF2, EBF4, ECHDC3, EDNRB, EFNA1, EFNB3, EFR3B, EGFL7, EIF4EBP2, ELOVL5, EME1, EML6, EMP1, ENO2, ENTPD1, ENTPD4, ENTPD7, EP300, EPAS1, EPB41L1, EPB41L2, EPHX2, ERAP1, ERC1, ERICH4,
ERO1A, ERVMER34-1, ESYT2, ETNK2, EXD2, EXOC6B, FABP1, FADS6, FAM110A, FAM117A, FAM13A, FAM168A, FAM20C, FAM222B, FAM24B, FBLN1, FBXL2, FBXO17, FBXO27, FBXO44, FERMT2, FGA, FGB, FGFR2, FGG,
FHIP1A, FLCN, FLNB, FLVCR1, FLVCR2, FMNL2, FMO5, FMOD, FN1, FN3K, FN3KRP, FNBP1, FNIP1, FOLR2, FOSL2, FOXJ2, FOXN3, FOXP1, FOXRED2, FRMD6, FSTL3, FSTL5, FTL, FUT8, FXYD3,
FZD4, FZD5, FZR1, GAB2, GALM, GALNT1, GALNT2, GALNT5, GALNT6, GATA6, GATM, GBE1, GCNT1, GCNT2, GDPD5, GGA2, GGH, GGT7, GINS2, GJB1, GJD3, GK, GLB1, GLDC, GLG1,
GLUL, GM2A, GMPPA, GNA11, GNAL, GNPDA1, GNS, GOLGA8A, GOLM1, GPAT4, GPATCH8, GPC3, GPR157, GPR161, GPRIN2, GPSM1, GPX3, GPX4, GPX7, GRB7, GREB1L, GRID1, GRK5, GSDME, GSN,
GSPT2, GSTA1, GSTA2, GSTM4, GUCD1, GUCY2C, GUSB, GYG2, HAUS4, HAVCR1, HEBP1, HEG1, HEPACAM2, HEPH, HERC3, HGSNAT, HIC2, HIGD1A, HMGCR, HMGCS1, HMGCS2, HNF1A, HNRNPC, HOOK2, HPR,
HPX, HS6ST2, HSD17B14, HYCC1, ICAM1, ICOSLG, ID2, IDI1, IGDCC3, IGF2, IGF2BP1, IGSF1, IGSF3, IHH, IL17RB, IL17RE, IL18, IL18BP, IL1R1, IL2RG, INPP5F, INSIG1, INSR, IPMK, IQSEC1,
IRAG2, IRX3, ISX, ITGA5, ITIH2, ITM2C, ITPKC, ITSN1, IYD, JAML, KANK1, KAT14, KAT6A, KAZALD1, KCNAB2, KCND3, KCNJ16, KCNJ8, KCNN4, KCTD7, KDELR2, KDM2A, KDM3A, KHDRBS3, KIAA0319,
KIAA1191, KIAA1217, KIAA1671, KIF13B, KIF20B, KIF22, KIF26B, KIRREL1, KLHL5, KNG1, KREMEN1, KSR1, L1CAM, LAMC1, LAMC2, LCT, LGALS3, LGI4, LHX6, LIN28B, LMBR1, LMBRD1, LOC112694756, LONP1, LONRF1,
LOX, LPCAT3, LPIN1, LPIN3, LRIG1, LRP2, LRP3, LRRC3, LRRC59, LRRC75A, LTBP1, LYPD6, M6PR, MAF, MAGED1, MAP3K1, MAP3K9, MAP4K4, MAPK1, MARVELD3, MBOAT1, MCFD2, MCM10, MCM6, MED9,
MELTF, MEP1A, MERTK, MFGE8, MGA, MGAT4A, MGST3, MIURF, MMP14, MOGAT3, MPC2, MPG, MPP7, MPRIP, MPZL1, MPZL2, MRLN, MRPL10, MRPS26, MSMO1, MSX1, MTARC1, MTARC2, MTMR4, MTTP,
MTUS1, MUC17, MUSK, MVK, MYBL2, MYCBP2, MYCN, MYH10, MYL9, MYLIP, MYO1A, MYO1B, MYO1D, MYOF, MYORG, N4BP2L1, NAAA, NAALAD2, NAB1, NALF2, NBPF20, NCK2, NCOA1, NCOA4, NCSTN,
NDNF, NDRG1, NDST1, NES, NFATC2, NFE2L1, NFRKB, NHERF1, NHERF4, NINL, NKD1, NMNAT2, NOL4L, NOTCH3, NPC1L1, NPNT, NPR1, NPTXR, NR1I3, NR5A2, NRCAM, NT5DC2, OAT, OBSL1, OCLN,
ORM1, OSBP2, OSBPL2, OSBPL3, OVOL1, OXA1L, P2RY6, P4HA1, P4HB, PAG1, PALM, PALM2AKAP2, PAQR8, PARD3B, PBLD, PBX1, PCDHB16, PCK1, PCSK1N, PCSK9, PCYOX1, PDE4DIP, PDLIM2, PDZK1, PEDS1,
PEG10, PEPD, PER3, PFKFB3, PFKFB4, PFKP, PGBD5, PGM1, PGM3, PHAF1, PHLDB2, PHLPP1, PHYH, PHYHIPL, PI3, PID1, PIGS, PIP4P1, PISD, PITPNM2, PITX2, PJA2, PLA2G12B, PLA2G15, PLAC8,
PLAGL2, PLB1, PLCB1, PLCE1, PLCG1, PLEKHG6, PLEKHH1, PLEKHM3, PLIN2, PLIN3, PLLP, PLOD2, PLPP3, PLPP6, PLTP, PLXNC1, PNKD, PNPLA3, PNPO, POGLUT3, POLDIP2, POLE, POLR3D, POU4F1, PPARA,
PPARGC1B, PPIF, PPP1R14A, PPP1R3B, PPP1R3E, PPT2, PRCP, PRDM1, PRDX5, PRKAB2, PRODH, PRPF8, PRR15L, PRR5, PRRC1, PRRT1B, PRSS23, PRSS35, PRXL2A, PSAPL1, PSEN1, PSMD3, PTGES2, PTK2B, PTPRA,
PTPRM, PTPRS, PUDP, PXMP4, PYGL, PZP, QARS1, QPRT, RAB11FIP1, RAB11FIP3, RAB11FIP5, RAB29, RAB37, RAB3B, RAD52, RALGPS1, RANBP10, RAP1GAP2, RAPGEF1, RAPGEF2, RAPGEF5, RASSF8, RBKS, RBM5, RBP4,
RBPMS, RDX, RFLNB, RFTN1, RHOF, RIMKLA, RIMS4, RNASE3, RNASE4, RNASEL, RNF114, RNF121, RNF157, RNF169, RNF170, RRAGD, RRBP1, RTL8C, SACK1F, SARAF, SAT2, SC5D, SCAF4, SCARB1, SCD,
SCGB1D1, SCGN, SCML4, SCN1B, SCN5A, SCPEP1, SCRN2, SDC2, SEC13, SEC23A, SEC24A, SEC24C, SELENON, SELENOP, SEMA4G, SEMA6A, SERPINA1, SERPIND1, SERPINF2, SERPINH1, SESN3, SESTD1, SETBP1, SF3A1, SFTPA2,
SGMS1, SH3BGRL2, SH3D19, SH3GL1, SH3PXD2A, SH3RF2, SH3YL1, SHANK2, SIAE, SIK3, SIRAL2, SIRPA, SLC11A2, SLC15A1, SLC17A1, SLC17A4, SLC17A5, SLC19A3, SLC20A2, SLC22A23, SLC23A1, SLC23A3, SLC25A16, SLC25A6, SLC26A2,
SLC26A6, SLC2A5, SLC35D2, SLC35E1, SLC35F5, SLC36A1, SLC37A4, SLC38A9, SLC39A11, SLC39A14, SLC46A1, SLC49A4, SLC50A1, SLC5A9, SLC67A2, SLC7A7, SLC7A8, SLC8B1, SLC9B2, SLCO2A1, SLCO2B1, SMAD4, SMCR8, SMIM10, SMIM29,
SMOX, SMPD1, SMTNL2, SMYD4, SMYD5, SNRPN, SNX30, SOAT2, SOD2, SOHLH1, SORBS1, SORBS3, SORCS2, SORL1, SOWAHA, SOX6, SP9, SPECC1, SPG7, SPON1, SPSB1, SPTAN1, SPTBN1, SPTLC3, SPTSSB,
SRGAP1, SSTR1, ST6GAL1, STAT2, STAT5B, STBD1, STK35, STK4, STON2, STRADB, STT3A, SULT1A3, SULT1C4, SURF4, SUSD1, SUSD6, SWAP70, SYCP2, SYNE3, SYNGR1, SYNPO, SYT7, TAB3, TACC1, TACC2,
TBL1X, TCAF1, TCEA2, TCF7L1, TDP2, TECR, TENT4B, TENT5A, TENT5C, TEP1, TESK2, TFRC, TG, TGFBI, TGFBR3, THRB, TIMD4, TIMP2, TLCD5, TLE3, TLN2, TLR2, TM4SF20, TM6SF2, TM9SF4,
TMBIM1, TMEM117, TMEM120A, TMEM176A, TMEM176B, TMEM207, TMEM245, TMEM25, TMEM37, TMEM38B, TMEM43, TMEM45B, TMEM50B, TMEM64, TMEM92, TMEM94, TMEM97, TMEM98, TMSB15C, TMT1B, TNFAIP1, TNFAIP3, TNFRSF10D, TNIP1, TNS1,
TNS3, TOM1L2, TOP6BL, TOX4, TP53INP2, TPD52L1, TPI1, TRAM2, TRIM24, TRIM3, TRIM35, TSC22D2, TSPAN13, TSPAN6, TTC17, TTC28, TTC7A, TTF2, TTI1, TTR, TUBB2B, TUBB6, TULP4, TXNDC16, TYRO3,
UAP1L1, UBAP2, UBD, UBE4A, UGT2A3, UNC119, UNC13C, UNC93A, UQCRC1, USH1G, USP11, VAT1, VAV2, VAV3, VDAC3, VGLL3, VGLL4, VIL1, VILL, VPS11, VSIR, WBP11, WDR37, WSB1, WTIP,
WWC2, WWTR1, XPC, XYLB, XYLT1, ZBTB40, ZBTB5, ZDHHC7, ZFHX3, ZFP3, ZFP30, ZFP36L2, ZG16, ZHX3, ZNF141, ZNF331, ZNF395, ZNF445, ZNF488, ZNF549, ZNF577, ZNF607, ZNF652, ZNRF1, ZXDB

Down-regulated or lower (678):
AQR, HOXB3, ISL1, KLK6, MYO6, RNF135, NEUROG3, TANK, TLE1, SLC7A1, SH3KBP1, HOXA9, TM4SF4, ACVR1, DNM1, GJB3, CFTR, FAM110C, TRIB1, UBE2Q2, CCDC14, CREB3L1, SMARCA2, RALGAPA2, ANP32A,
TRIM38, TSPAN1, CRYBG3, SLC4A7, VWA2, CA12, HIVEP2, SPA17, IRF9, KCNH8, ASPM, OGT, SPNS2, CNOT12, PLAAT3, CHRAC1, EML2, TRIQK, DAB2IP, RASSF3, LRG1, BORA, CDC25B, SLC37A1, CAPRIN1,
NAA10, EMC10, ABTB2, FAM199X, SACK1H, SBSPON, ARVCF, TPM1, STEAP4, ABCC4, ONECUT2, EPHB3, SATB1, TAC4, PDCD6, HSPA4L, TMPO, PARP4, PTK2, POF1B, FFAR4, POU2AF3, PRC1, KRT20, MTAP,
CAVIN2, GALNT14, GRAMD1B, BACE2, KRTAP5-1, CDC20, PDAP1, ODF2, PLA2R1, SLC45A4, BBX, IFNE, SLC25A12, ZMPSTE24, BUB1, CNTRL, CALCOCO1, TMC6, WNK2, SLC35F2, TAF2, SLC38A11, LIMS2, USF2, CREB3L4,
RUVBL1, ETS2, KNL1, TAGLN2, SGPP2, PAQR4, SPNS3, EHF, NAA50, C1orf21, MRFAP1L1, TMTC2, NCDN, OTUD6B, NUCKS1, YWHAZ, FAM3D, BGN, FAM120A, SLC1A7, KANSL1L, TSHZ1, GAREM1, BTBD1, SEL1L3,
GFUS, RHOQ, PAX4, DAZAP1, NDUFB9, SKA3, PLXNB3, BUB1B, AK3, MEX3A, MAL2, TMEM168, SRGAP2, SP100, TEAD2, ZNF875, SLC12A2, F8A1, GTF3A, S100A11, NPDC1, SF1, MCF2L, SERBP1, TNFAIP2,
CSPG4, MYH14, KIF23, KRT8, FAM149A, ZNF280D, CRACR2A, SH2B3, CARNMT1, TMEM65, HNRNPU, SAMD12, TMUB1, GNAI2, AQP5, TFDP1, SLC25A29, USP3, UBL4A, MEIS2, HCAR1, RNF43, SEMA3E, HOXA5, TCIRG1,
OSTF1, EPHB4, TJP2, RAD21, PROCR, WNT10A, TOR4A, IRAK1, CCNB1, TOX, HOXB9, ARMC10, ARSJ, EPS8L1, NFIX, ITGA1, NTAQ1, CKAP2, PARVA, MPHOSPH9, SLC4A2, FRY, MAT2A, PHLDB1, ICE2,
SRGAP2B, BNIP2, DBF4, ZNF326, AGAP3, ZFAND1, PFN2, ZNF215, CRYBG1, NOL8, ORC5, MTA2, RAP1GAP, MICU2, MUC5AC, CDCA7, CYP3A5, CYP39A1, ESAM, GABRP, GRPEL2, VANGL1, ANKRD18A, DUSP6, PLK4,
S100A6, CALB2, TMEM67, IL36R, CREB5, FBP1, TMEM54, MCAM, MAGEA6, CRIP2, KIF21B, ALPK3, LMNA, ILDR1, GATA2, ARHGEF38, MUC20, ASAH2B, OTUD4, TRPA1, HMGB3, HDAC7, IFT172, OCIAD2, DEPDC1,
NLE1, DGKH, MUC16, SRP9, RCC2, CHAC1, ATP10B, TFPI, EWSR1, IL33, COL16A1, LRIG3, CFAP44, MAP2K6, NT5C3A, TAF15, MIER1, ALDH4A1, MRAP2, TRAF5, ROBO2, ATOH1, HLA-DMB, APOL1, EIF5AL1,
MGLL, CARD9, LRRFIP1, U2AF2, WASHC5, IFT81, NECTIN2, ANO1, KLK8, C5orf34, RHBDF1, ERMP1, COL17A1, NCAPG, RINL, AGO2, VANGL2, HOXB5, NIPAL2, SLTM, NSD1, CEP170, STAT6, QTRT2, NIBAN2,
EIF3J, CPT1A, CTTNBP2NL, CD82, MKI67, TECPR1, MAP3K20, ROGDI, SPATA13, TRAPPC9, MYBBP1A, SLC7A11, ZNF532, GNA15, MTBP, IGSF9B, CDC27, CCDC88C, ITGA3, PRPF31, LGALS4, UBQLN1, SPRED1, HOXD13, EFNB1,
UNC93B1, CCDC18, FAAP20, ADAMTS6, PLS1, PKN3, TNS4, C9orf85, GPX8, ARL14, CRABP2, RCBTB1, STK39, GRTP1, MRTO4, MAN1A2, BTNL9, RAC2, ANKIB1, AKR7A3, AZGP1, IQGAP1, THOC2, SECISBP2, ST3GAL1,
BCL2L15, GZMB, PMEPA1, PTK6, OBSCN, MYC, REPS2, TCF12, NFE2L3, SNUPN, LMO4, NSMCE2, ZNF655, NHERF2, TRNP1, SS18, DMPK, GALNT12, ZNF558, RORA, MED30, MLPH, EME2, TPM2, FBXO41,
VEZF1, CYTH2, NOX1, PRKD2, TERF1, NRARP, PDS5B, STIM2, CRACR2B, IL20RA, IDH2, ULK3, PSRC1, PLK2, ABHD2, IL15, LGALS3BP, GPSM2, PIMREG, ENC1, QSOX1, AXIN2, ZFAND6, CCNB2, ZHX1,
IL13RA1, PHC2, HOXA10, DBNDD2, TNRC18, FPGS, ACACA, IER3, PRR5L, HMMR, SNCG, CYP1B1, KIF18A, SH3BGRL3, GRSF1, RFX3, RAB7B, ETF1, MFSD6, VWA8, MOB3B, INPP4B, LFNG, SYK, SMAD6,
ATF6B, CAPNS1, GPX2, NT5E, LYZ, GTF2A2, ARHGAP23, LRATD2, UTP23, OR51E1, NFIA, CDCA7L, LIMCH1, TOP2A, TRIP13, CENPE, LSM14A, ZDHHC20, RUVBL2, WASF1, TPPP, ZNF888, NAPRT, NR2F1, EIF1AX,
ZNF770, RFX5, B4GALNT3, ZFAND5, CISD3, PLCL2, TAF12, MARCKSL1, RAB26, FAT1, TSLIG3B, SCNN1A, TMEM178B, ATP2C2, HNRNPUL1, RNASET2, SMC4, TXLNG, MNX1, LITAF, ST3GAL4, DNAJC10, PAQR5, UCP2, CIMIP2C,
SPINK4, OSBPL5, ZRANB2, HMGN4, CDKN2A, STK10, CYRIB, GALNT15, MYEF2, BTF3L4, CD200, PPIP5K1, CLDN3, TRIM29, CDCA8, CTBP2, PROSER3, SBF2, ULBP1, HMGB1, SORD, LRRC53, KDM4A, EXPH5, MAP3K5,
PTPN13, PNRC2, TESC, RFX7, LRP8, THSD4, F5, ETV5, SPG11, IFT70A, TEK, AP3S2, ARHGAP11A, SH3BP2, FBXO32, PYDC1, BICDL2, WLS, AHI1, PLEKHB1, ZNRF3, TNFRSF11A, CEP55, CHRFAM7A, KLK12,
GGT6, PUM3, NFIB, LRWD1, NYNRIN, ANTXR2, ATL1, TRIM31, MLLT6, ZNF587, MZF1, MROH6, PYROXD1, TNFSF15, DEPTOR, PTGR3, ANKH, ZNF827, SLCO1B3, DPEP1, GPR87, ABLIM3, FERMT1, ZSCAN23, ITGA6,
STXBP1, RUNX1, PLPP2, HOXA13, SOX4, FAM131B, POC1B, SRSF10, ARAP2, CAAP1, ZNF587B, NGEF, NHS, SETD7, KITLG, PTPRB, DNAAF11, AK1, RARG, HMCN1, ANXA13, CXCL11, PLK1, VSIG2, SKIL,
TMEM123, RASGRF2, PSAT1, ASAP2, PCED1B, HJURP, SPDEF, SERP2, ZNF185, MYRFL, ZNF609, ECT2, AGTPBP1, ZNF800, SNRPA, GNAQ, HNF4G, CCDC9B, MAOA, RIPK3, PDZD8, VARS1, GJB2, PYGB, TGM2,
PUS7, SELENOW, CEP15, POU2AF2, MECOM, TP53I11, BTBD19, SDR16C5, KCNC3, MAML3, PPP5C, TP53, ANKMY1, SLC35C1, JUN, BHLHE41, HNRNPA3, KLRC3, TNIK, DUS4L-BCAP29, SLC5A1, FIG4, CCL15, CD44, DENND2D,
UBE2S, TLNRD1, ZNF146, SERPINE2, LXN, HNRNPH1, CUEDC1, NUSAP1, SHC1, RASA3, MMEL1, PABIR1, CD47, ETV6, SKAP1, AKT1S1, DR1, SLC16A7, PYCARD, GMDS, GDA, CNRIP1, HNRNPA2B1, NMUR2, PHF20L1,
HMGA1, CHD3, SLC44A4, C19orf33, HAGHL, PRDM8, IVNS1ABP, ERCC1, CD24, TNS2, PDE5A, BMP4, FAM91A1, SLC35E2B, ABCC3, TBC1D31, ANXA10, IFT57, FYN, UBE2D3, TNFRSF14, FRMD4B, SLITRK6, PHLDA2, ZYX,
GNG12, UBE2E3, PDZK1IP1

Gene list: GSE158632 3 V 4 OXYQUINOLINE HUMAN
Study: GSE158632
